# Onecut1 KO mouse GSE57917 sample 1440

Organism: Mus musculus
Source: Enrichr library Gene Perturbations from GEO
Set type: genes differentially expressed after knockdown, knockout, mutation or overexpression of the named gene
Resource: http://www.ncbi.nlm.nih.gov/geo/

Up-regulated or higher (269):
Akr1a1 Rpsa Gm10709 Tsc22d1 Epb41l4a Map2k1 Srsf5 Glod4 Hbb-b1 Golm1 Gm6402 Cox6a1 Ppib Pdcd5 Hnrnph3 Ndufa3 Grb10 Lmnb1 Hes6 Actb Rps4l Irs1 Hspd1 Srrt Snap47
Tecr Gm5643 Calm2 Srsf4 Hnrnpf Scarb2 Rpl17-ps10 Laptm4a Yeats4 Rpl36 Ube2c Mpnd Basp1 Pmel Stx7 Atp5mc3 Npc2 Cdkn1c Pea15a Npm1 Ptprs Sncg Rpl3 Gas1 Dennd5a
Akap11 Cst3 H3c3 Ddah2 Pebp1 Skil Sqle Mmadhc Gm12508 Psma4 Polr2b Pan2 Ints6 Hsd17b12 Mad2l1 Rpl28 Rpl14 Arl6 Tmbim6 Rps12-ps24 Eif4a1 Hmx1 Dstn Ywhah Tceal9
Rpl9 H19 Oaz1 Actg1 Gm5805 Nedd4 Rps24 Nae1 Pcyox1 Uqcrb Rpl6 Csde1 9630010G10Rik Atp6ap2 Gm5526 Ranbp1 Pcna Atp1b3 Papss1 Aldh1a1 Col9a1 Hbb-y Nap1l4 Hba-x Slc25a3
Tcp1 Igf1 LOC100044627 Arpc3 Spg21 Gstm5 Gars1 Fam98b Rpl8 Rpl7 Prmt1 Fbl Rps18-ps6 Nudt4 Sqstm1 Aurkaip1 Tkt Rcn2 Dkk3 Eif2s3x Sptan1 Gnb2 Erh Slc2a1 Zic1
Xist Bnip3 Picalm Kdm1a Gm8225 Bsg Neurod1 Hnrnpab GM20253 Malat1 Gm10335 Pdcd4 Swi5 Ewsr1 Vash1 Pbdc1 Pabpn1 Rps2 Cct2 Mki67 Kcnk1 BC094435 U2af1 Paip2 Anp32e
Chmp4b Arl3 Tagln3 Rps26 Rpl7a Cfl1 Eif1 Hmgcs1 Ccnd1 Rplp1 Kifbp Bms1 Ndufa13 Rpl19 Rps9 Klhl9 C1qbp Morf4l1-ps1 Snx17 Hp1bp3 Chordc1 Dnajc9 Hba-a2 Eif4a2 Psmc5
Abraxas2 Tspan14 Eef1b2 Gja1 Eif5a Tubb2a-ps2 Vdac1 Nsfl1c Psmc3 Ubb-ps Fabp7 Gatd3a Bzw1 Prpf8 Gm12481 ADSS Rpl35a Pabpc1 Acat3 LOC100503055 Srp54a Hmgn1 Usp22 Snrpg Fat1
Rpl21 LOC630855 Eif4b Col5a2 Ndufc1 Bex3 Rps6-ps4 Gnas Ero1a Rps17 Rpl23 Gapdh Hnrnpu Vti1b Eif3f Cox5b Tma7 H3f3b Rpl10 Tacc2 Nup62 Rpl13 Pgrmc1 P4hb Nckap1
Pbk Nnat Ghitm Gm16374 Tipin Sumo3 Fus Trim28 Dnajc7 Acat2 Pkm Ddx3x Utp3 Rps28 Cct5 Hax1 Mcm7 Mrfap1 Stmn4 Miat Ywhaq Igf2 Rpl31-ps12 Lgr4 H1f0
Anapc5 Ctnnb1 Pnp Smc1a GM19420 Eno1b Vdac2 Stmn2 Rpl23a Morf4l2 Fgf15 Elovl5 Morf4l1 Rps23 Rplp2 Elmod1 Rpl24 Hmgb3 Gm7536

Down-regulated or lower (331):
1110038B12Rik, 1110059E24Rik, 2010315B03Rik, 2510009E07Rik, Abracl, Acadm, Actr3, Ajuba, Alyref2, Arhgap21, Arhgdia, Arid1b, Arl6ip6, Arl8a, Atp5mk, Atp5pb, Atp5pd, Atp5po, B230337E12Rik, Bach2, Bcar1, Bccip, Bex1, Bhlhe22, Bpnt2,
Brd2, Btf3, Btg1, Cacng4, Cacybp, Carnmt1, Casp8ap2, Ccdc142, Cdc20, Cdh11, Cdhr1, Cdk1, Cenpc1, Cetn2, Chchd2, Chd7, Chsy1, Ciao2a, Cic, Cks2, Cnbp, Cnot6, Commd1, Coro2b, Cox6c,
Crabp1, Crabp2, Cryaa, Cryba1, Crybb1, Crybb3, Cryga, Crygb, Crygd, Crygf, Csrp2, Cstf2t, Ctps1, Cxcr4, Cyb5a, Cyc1, Cyp26a1, D930028M14Rik, Dapl1, Ddx6, Dek, Dhcr7, Dhx15, Dlx2, Dnajc17,
Dpysl2, Dynlt1a, Ecd, Ect2, Eef1a1, Eef1e1, Efnb2, Eid1, Eif1b, Eif3k, Elavl4, Ep300, Epha5, Erdr1x, Ezh2, F2r, Fabp5, Fam174a, Fbxl16, Fbxl5, Fbxo11, Fbxo5, Fkbp3, Fnbp1l, Frmd4a,
Fscn1, Gadd45a, Gap43, Cycs, Gm10221, Gm10268, Gm10269, Gm12191, Gm13363, Gm13430, Gm14419, Gm16409, GM19558, Gm3150, GM3601, Gm8203, Gpm6a, Gpx4, Gt(ROSA)26Sor, Gtf2a2, Gtf2e2, H2ac23, H2ax, H2az1, H2bc27,
H3f5, Hadh, Hdac1, Hint1, Hmga1b, Hmgb1, Hmgn2-ps1, Hnrnph2, Hnrnpk, Hnrnpul1, Hsp90aa1, Hsp90b1, Hspa8, Iars1, Id2, Idh1, Idi1, Ift43, Igf2bp2, Ik, Il2, Ilf2, Immp1l, Impdh2, Ina,
Irx3, Irx5, Iscu, Isg20l2, Isl1, Jpt1, Jpt2, Kdelr1, Kifap3, Klf7, Lamp1, Lamtor5, Laptm4b, Lhx2, Lmo2, LOC100503721, LOC100504949, Lsm5, Maged1, Marchf8, Marcks, Marcksl1, Mat2a, Mcm4, Mdh2,
Mettl9, Mex3b, Mff, Mllt11, Msh6, Ncoa6, Ndfip1, Ndn, Ndufb10, Ndufc2, Ndufv3, Nedd8, Nelfa, Nfyc, Nhlh2, Nicol1, Nr2f1, Nucks1, Nutf2, Odc1, Onecut2, Paics, Pam16, Parp2, Pbrm1,
Pcbp4, Pclaf, Pdcd10, Pgam1, Pgk1, Pip4p2, Pnn, Polr2k, Ppia, Ppp1cb, Pqbp1, Prelid1, Prim1, Prkaca, Psma5, Psmb4, Psmb7, Pttg1, Rab5a, Rab5c, Rab6a, Rad17, Rad21, Ran, Rbis,
Rbm45, Rbm7, Rbmxl1, Rbp1, Rcor2, Rdx, Rhoq, Rnf145, Romo1, Rorb, Rpl12, Rpl13a, Rpl22, Rpl22l1, Rpl26, Rpl27a, Rpl32, Rpl34, Rpl36a, Rpl37rt, Rpl38, Rpl39-ps1, Rpl4, Rplp0, Rps10,
Rps11, Rps12, Rps16-ps2, Rps20, Rps25, Rps27a, Rps27l, Rps27rt, Rps3, Rps6-ps2, Rps7, S100a10, Sbk1, Sec23a, Secisbp2l, Selenof, Selenoh, Sem1, Septin7, Sgta, Sh3bgrl, Skp1, Slc38a2, Slc39a10, Slirp,
Smarca4, Snhg6, Snhg8, Snrpa1, Snrpd1, Snrpe, Snrpf, Sox11, Sptssa, Srsf1, Srsf7, Taf9-ps, Tcl1b3, Tfdp1, Tmem123, Tmsb10, Tmsb4x, Tomm20, Tpm4, Trim2, Trim32, Tspan13, Tstd2, Tuba1b, Tuba3a,
Tubb2a, Tubb2b, Tubb3, Tubb4a, Tubb5, Uba2, Ube2d1, Ube2d2a, Ube2e1, Ubqln2, Uqcrc2, Uqcrh, Vbp1, Wasf1, Wdr11, Wdr3, Wsb1, Yaf2, Ybx3, Ywhae, Ywhag, Zbtb18, Zbtb33, Zbtb44, Zfc3h1,
Zfp326, Zfp362, Zfp518a, Zfp704, Zfp871, Zranb2

Study: GSE57917
